Organism: Homo sapiens
Source: Enrichr library LINCS L1000 Chem Pert
Set type: genes differentially expressed after treatment with a drug or compound
Resource: https://clue.io/

Up-regulated or higher (162):
TLCD3A, KCNF1, LOXL1, HNF4G, CD81, BNC2, ATP5PF, H2AC11, TRIM13, SLC27A3, IDUA, TAF1A, CENPI, HOMER2, DICER1, ASGR2, ANXA2P2, CAT, HEMK1, CACNG4, AAK1, CEP68, ESR1, ENSA, CRTC3,
FAH, SLC25A13, PIP4K2C, AKR1B1, DR1, COX16, FOXC2, AVPR2, GPR22, APEH, CLN3, COPZ2, POU5F1P4, ENDOU, HSPH1, CEP104, DDX18, FAM149B1, HSP90B1, APOC4, CCR3, AMT, REG1CP, C11ORF48, FAM234B,
AP2S1, HSD17B11, PWP1, ELAC2, ZSWIM1, CALM3, CLU, ADH5, CYP2J2, ACD, EVL, PLXNA1, ITGA4, CCR9, GPC1, UBQLN2, GYPB, ASRGL1, CDHR1, JPT2, GNAQ, GLRA3, FNBP1, ANXA2P1, BTN3A3,
BCL2L14, C6orf62, CYLD, MIA2, FBXL12, ERLIN1, CRISP1, CRY2, SYNGR3, ARG2, DNTTIP2, ERGIC3, H2BC4, GRID2, FOXJ2, KLHL21, FGF5, DSG2, DYNLT1, BRCA2, CACNG5, MBNL1, CD40, MVB12B, GYS1,
IGHM, MATR3, LMX1B, LAP3, SH3BP5, ZSCAN2, C2CD5, MPIG6B, ANKRD10, C5, SMC1A, CAPG, FAM131B, SOX11, ZNF10, MAIP1, AKAP8L, SPACA9, EHD4, ATP6V1E1, PTK2B, AASS, CCL19, NOP16, RAD50,
ADAM10, AKAP9, BAP1, ACTG1, LRFN4, UBE2C, CDYL, CDH3, BATF, TMEM258, NABP1, PKP3, ITGB3, ATP13A1, CCL25, APOE, ALDOB, HNRNPAB, CNIH3, WDR7, EPOR, TJAP1, DAP, ABCA5, VWA7,
ZSCAN18, ZNF586, NALF1, AMZ2, OGFRL1, ZSCAN5A, ATG12, ATP11A, AMDHD2, EIF4B, GAR1, SLC35A1

Down-regulated or lower (94):
ABHD5, ACKR1, ACOX1, ACSL1, ADD3, ADGRG1, ADK, ADO, AGPAT1, AKAP13, ALDH9A1, ALDOA, ALDOC, ALPL, ANAPC5, ANK1, ANPEP, ARHGAP33, ARHGEF17, ASB8, ASCL3, ASGR1, ATP2A3, ATXN2L, BAD,
BMP7, BZW1, CALM1, CCL22, CD3G, CD4, CD80, CDC14B, CEP164, CHCHD7, CLEC1B, CLINT1, CLPP, COCH, COMMD8, COPB2, CREBBP, CRYZ, CTDSP2, CTNNA1, CTSE, CTTN, DBP, DBR1, DNAH6,
DNAJA2, DOCK6, DPT, DSP, DUSP7, DYRK1B, EFCAB14, EIF1, ELK4, ENPP1, ETF1, FAM114A2, FAM182B, FBRS, FFAR2, FYN, GAL, GNAI3, GPR88, HBB, HTR5A, ITFG1, LDAH, LRRC15, LSM14A,
NET1, NPY, NRF1, NTRK2, PLPBP, POP4, PPP1R17, PRKCI, PRUNE1, PSMB10, PTPN21, RETREG2, RRP1B, SPAG7, SYNE2, WASHC3, WHRN, ZNHIT2, ZSCAN12

Gene list: CPC018 MCF7 6H-nsc 632839 hydrochloride-10.0
